Organism: Homo sapiens
Source: Enrichr library LINCS L1000 Chem Pert
Set type: genes differentially expressed after treatment with a drug or compound
Resource: https://clue.io/

Up-regulated or higher (143):
AASS, ABCE1, ABCF2, ACAA2, ADAM17, ALG12, APMAP, APOBEC3A, ARHGAP19, ARHGAP22, ATOSB, ATP6V0E1, CAP2, CCL17, CEP68, CEP76, CHD8, CLU, COCH, COMMD8, COPS7B, COPS8, COPZ1, CTNNA1, CXCR5,
CYP1A2, CYP2E1, DLGAP1, DTNA, DTX2, ENSA, ETF1, FAM234B, GGCX, GSAP, GYG2, HACL2, HAVCR1, HAX1, HBB, HMGA2, HSPG2, HTR3A, HUNK, HUS1, ID4, IDH2, IDH3A, IDH3B, IDH3G,
IER3IP1, IFNA14, IFNW1, IFT81, IGF2R, IGFALS, IMPG1, INF2, ING1, INPP5B, IQCH, ITCH, ITGA2B, ITPR1, JMJD7, KAT8, KATNA1, KCNA2, KCND3, KCNJ3, KCTD7, KNL1, KRIT1, L1CAM, LAMP2,
LDLRAP1, LETM1, LGR4, LIMCH1, LMF2, LMO4, LOC145678, LOX, MAP2K2, MAP3K3, MAP4K5, MEIS3P1, MIA2, MIS18A, MLNR, MPP3, MSX1, MT1G, MTMR7, MVB12B, NBR1, NCR3, NEU2, NEUROD6, NPAS2,
NPHS1, NRP1, NTRK2, OAZ2, OPRPN, P2RY14, P2RY2, PCMT1, PIP4K2A, PLCE1, PLPBP, PNOC, POU3F2, PPAN, PPFIBP2, PPIA, PPP2R5D, PPP6R1, PRAMEF11, PRDM16, PRDM5, PRDM9, PRKG1, PRKX, PRLR,
PRPF18, PRR14, PRR16, PTMA, PTPN21, RBCK1, RENBP, SHTN1, SYNRG, TAF1D, TANC2, TBC1D1, TDRD3, TEAD3, TM4SF1, ULK2, ZBTB24, ZFAND5

Down-regulated or lower (109):
ACRV1, ACTB, ACTC1, ACTG1, ADGRG3, AGK, AKR1C1, ALDOC, AMZ2, ANKRD36BP2, ANKRD55, ANXA11, APOB, APOC1, APOC4, APOO, ARG2, ARHGAP25, ARHGAP28, ARID5B, ARL4C, ARRB2, ASB1, ASGR2, ASIC2,
ASMT, ATP2C1, ATP6V1D, ATXN7L1, B3GNT1, BABAM2, BECN1, BLK, BRCA2, BTC, BTG3, C1orf159, CA12, CAPNS1, CAPRIN1, CASP3, CCDC33, CCL5, CCND3, CD3G, CD84, CD86, CDC34, CDC6, CENPM,
CEP112, CEP135, CEP83, CFLAR, CGGBP1, CHMP6, DAXX, DEGS1, DENND3, DFFA, DNAJA3, DNAJC4, DPP4, EEF1D, EGFR, ELAVL1, ERAP1, ESRRA, ESS2, FBRS, FGF20, FGFR2, FKBP4, FOXA2, GATA4,
GFER, GFI1B, GGTLC2, GPR65, GPRC5B, GRB10, GZMH, HCG4, HEMK1, HIKESHI, HLA-DOB, HNRNPH2, HROB, HSPH1, HTATSF1, HTR3B, INPP1, JADE2, JMJD6, LIPA, MELK, MNAT1, NNT, NTRK2, NUSAP1,
OXA1L, PAK6, PTPRK, SLC25A14, STAT5B, TFDP1, TMCO1, TMEM97, ZNF586

Gene set: CPC014 MCF7 24H-ei-156-10.0
